Gene list: RORC knockdown 96h HEPG2
Species: Homo sapiens
Database: Enrichr library L1000 Kinase and GPCR Perturbations
Set type: genes differentially expressed after knockdown, knockout, mutation or overexpression of the named gene
Resource: https://clue.io/

Up-regulated or higher (300):
STRN4, RASGRF1, GEMIN8, POU6F2, RSU1, OR3A1, SLC1A3, TEX41, LOC100130331, CRY2, TSFM, ZNF440, DNM1, DOC2A, AVPR1A, KCNK10, DHRS12, ICOSLG, GABRA1, NOS2, KIR2DS4, DRICH1, THRA, LYRM2, PRSS21,
CYP2A7P1, SNED1, SPATA31C2, HOXD9, VWA1, SLC22A7, RALGAPB, PDE11A, BDKRB1, ANP32A-IT1, RPS18, CCNT2, PTGES3, WASHC5, SNAPC5, GRHPR, SLC14A2, KLF17P1, ACVRL1, ST8SIA5, SEC22A, DYM, HSPB6, ZKSCAN5, GIGYF2,
SYF2, OPRL1, B3GALT1, MCM3AP, PRP4K, ZNF770, RFX3, HBP1, CNGA1, NAGA, HCRTR2, ATR, ZNF304, KBTBD4, MAP1A, ANGEL2, PIGV, ZNF221, PPBPP2, RRN3P1, PLA2R1, RPS12, CDK5R2, ARID4B, ZNF639,
LINC00652, RAD52, TRIP11, A4GALT, MARK1, TBC1D17, PTPRN2, MAGEB2, VPS53, RHEB, INTS14, LMAN1L, WNT4, PIK3R4, PRKAG2, LAMA1, EEF1A1, SLC25A17, MED14, COPS7A, GFUS, IL23A, GPR173, TM2D1, RPL32,
CCN6, SPG11, PPM1A, BRSK2, DUSP21, RPL23A, MFAP1, PSME3IP1, IDUA, TGS1, CHAC1, ZNF79, ELOVL5, ZBTB44, BBS1, IGFBP3, ZIC4, GPR85, ZSCAN16, KCND3, TNP2, ZW10, CTRC, KLHL35, DND1,
PA2G4, PNMA3, LLPH, SOCS3, RAB7A, ANKMY1, H2BC11, SLC28A1, NFKBIE, ZNF324, PKD1L1-AS1, MSMB, SLC8A2, IDH1, AJAP1, RPS10, CACNA1E, DENND2A, CD1C, WDR11, GPR75, OSBPL7, PSMD12, CASP10, MASP1,
BBS7, GCM1, NPHP4, NEURL1, CACNA1G, YIPF4, VAMP2, VPS45, DTNB, TP53AIP1, EFCAB6, MTOR, LINC01565, SPMAP2, RPL34, CPLANE1, HADHB, EMC3, ARHGDIG, RPL30, OTUD7B, AKAP10, ATN1, WNT5A, KLK15,
NDUFA2, ZNF552, FAM120C, SPIDR, LAMB4, ACAP2, HPCAL4, VRK3, GIMAP4, GNAT2, PBOV1, WNT3, TPT1, ZNF322P1, GPR4, ATG4B, GPR50, MAGEB4, GPC1, SPEF1, BCAP31, VPS13B, TNFRSF8, RPS4X, IRF3,
NPVF, GPX5, DUS2, TAS2R3, BTN2A3P, MAPK8IP1, CMA1, DDR1-DT, POU6F1, KCNJ14, NACA, CTAGE11P, DALRD3, CADPS, LCMT2, FAM20B, SMG8, KIF5A, SCAND2P, ATG12, TDG, CLK3, MTERF1, ZNF587, NFKB2,
HEXA, DHX58, RPS24, RUFY3, SH2D3C, PDC, YIPF6, RPL41, LOC220077, URB1, BAX, PPIA, RPS20, C6orf120, CZIB, CFL1, LINS1, CEP295, EPB41L4A-DT, NYX, RPL9, CCT8L2, ESRRB, RPLP1, SUPT7L,
NSF, C2CD3, TBR1, CT55, PPP1R37, DGCR8, KIAA0509, RPL39, RPL7A, CD1A, RPGR, LOC647070, VPS13C, SIK2, ZNF224, NRF1, ADGRB3, KPNA1, FAM90A1, DIXDC1, ZNF557, ZNF337, ADAMTS7, ZBTB48, U2SURP,
NXPH4, AZGP1, BBS10, ARHGEF12, SORBS3, DNAH3, KHDC4, MAPKAPK5-AS1, KRTAP4-7, BTAF1, FAM149B1, SQOR, MATR3, MIP, ZNF839, NIPBL, DNMT1, CCDC57, FGF18, PSENEN, MZB1, RIOK3, GPLD1, INSL5, NEUROG1

Down-regulated or lower (300):
ABHD8, ABI2, ACRV1, ADAM5, ADCY10, AFF2, ALLC, ANGPT4, ANKRD40, ANP32B, AOC2, APEX1, ARAP2, ARHGEF11, ARHGEF2, ARPC5, ATF7IP, ATXN7L1, B3GALT5, B3GNT4, BAIAP2L2, BMP1, BTK, BUB1, CACNG4,
CACNG5, CAMK2N1, CAMKMT, CASP4, CASR, CCDC134, CCDC85C, CCNI, CCNP, CCR6, CDC14B, CDC25A, CDC42BPA, CEMIP2, CENPO, CHD8, CHRNB3, CHST3, CIAPIN1, CLTB, CNTN5, COL19A1, CRABP1, CRCP, CRCT1,
CRTC1, CRYBG2, CTDSPL, CUEDC1, CXADR, CYP3A43, DCAF7, DIO3, DKKL1, DLGAP4, DLX6, DNAJC22, DNAJC9, DOK4, DPF1, DPYSL2, DUSP7, EBP, EFCAB11, EHMT1, EIF3F, ELOVL1, EMP1, ENDOU, EPHX3,
ERCC6L, EXTL3, F12, FAM222B, FANCC, FBXO22, FGF16, FGFR1, FHL3, FMO6P, FN1, FOXC2, FOXL1, FOXN1, FRMD8, GDF15, GFER, GHSR, GIP, GIPC1, GIPR, GIT2, GJA8, GLRA1, GP6,
GP9, GPR12, GPR45, GTF2F2, GTF3C1, GUCA1B, H2AP, H2BC15, HGFAC, HIF1A, HNF1A, HNF4G, HNMT, HOXB8, HTR1D, HYOU1, IBSP, IDS, IFNA21, IGHG1, IL17RC, INF2, INTS15, IPO8, JPH2,
JPT2, KIAA1654, KIAA1661, KIF1C, KIF2A, KIFC3, KLK12, KPNA3, KRT23, KRT76, KRT84, KRTAP5-9, KSR1, KXD1, LDAF1, LDHC, LIMD1, LIMK1, LLGL1, LMAN2, LMCD1, LMO7, LMTK1, LOC100130741, LOC730227,
LRRC8E, LUC7L, LZTS1, MAML3, MAS1, MEAK7, MED8, MEPE, MINK1, MIR600HG, MRTFA, MS4A5, MSL3, MTMR10, MTMR8, MTNR1A, MYO7B, NAA40, NACA2, NALF1, NAP1L1, NCBP1, NCOR1, NCS1, NDUFA13,
NIN, NKX6-1, NLRX1, NOP56, NOS1, NOX3, NPY1R, NR2F6, NR6A1, NUDCD3, NUDT1, NUDT7, NUMA1, OBP2A, OCM2, OGG1, OLFML3, ONECUT2, OR10C1, OR2J2, OR2S2, OR7A17, OR7C2, OR7E24, OXA1L,
P3H4, PAX4, PCDHB6, PCNX4, PEG10, PF4V1, PGAM2, PHF2, PIK3CB, PIP4K2C, PLA2G3, PLPPR2, POLDIP3, POU3F3, PPARA, PPIP5K2, PPM1F, PRKACA, PRMT2IP, PROX1, PRSS22, PSKH1, PSORS1C1, PTPRJ, PTTG1IP,
PUS7L, QPCTL, RAB8B, RAN, RAX, RBBP9, RBM15, RBP3, RFC4, RGR, RHOBTB2, RNF126P1, RNF8, RPIA, RPS4Y1, RPS6KA6, RRP1, SCN5A, SEMA4F, SERGEF, SGCD, SIGLEC8, SKA1, SLC22A14, SLC25A22,
SLC25A42, SLC35D2, SLC38A12, SLC7A5, SMARCA4, SMG5, SMO, SNTB2, SNX29P2, SPDL1, SRF, ST8SIA2, ST8SIA4, STK38, SYDE1, TBL1Y, TCF3, TCP11L1, TFEB, TLL1, TLL2, TMED10, TMEM11, TMEM43, TMPRSS6,
TNPO2, TOLLIP, TOP3A, TPM1, TPSG1, TRIM16, TSSK1B, TUBA3D, TYRO3, UBE2B, UBFD1, USP46, VASH2, VAV2, WDR59, WWP2, XIAP, XPA, YIPF2, YY2, ZNF174, ZNF219, ZNF556, ZNF75D, ZNF771
